Gene set: CPC007 HA1E 24H-mls-0390857.0001-10.0
Species: Homo sapiens
Database: Enrichr library LINCS L1000 Chem Pert
Set type: genes differentially expressed after treatment with a drug or compound
Resource: https://clue.io/

Up-regulated or higher (68):
ABHD6, ADCYAP1, ADH5, ADRA1A, ALDH3A2, AP3S2, ASRGL1, ATP2A3, C2CD5, C5, CA4, CACNB2, CALY, CASP1, CCDC144A, CCL25, CCR9, CD4, CD40, CEP104, CEP76, CFH, CYP2J2, DBP, DENND3,
DPM2, DSE, ECD, ELAVL1, EPN2, ETHE1, FGA, FKBP1A, FOXC2, FSCN1, GDI2, GGCX, GRIN1, GTSE1, HDC, HTR3A, HUS1, IGF2BP2, IL16, IL6ST, INO80B, ITGA2B, KIF18B, MAIP1, MNAT1,
MVB12B, NPRL3, NR0B2, OSBPL7, PLS1, PPP2R5D, PREPL, PTK2B, RBM15B, RFC5, RPA2, SNCA, SOS2, SPACA9, STAMBP, TM2D3, WASHC3, ZNF821

Down-regulated or lower (27):
ANGEL2, AOX1, AP1M2, ARHGAP28, ATG3, CACNB1, CALM1, CBFA2T2, CCNC, CDK16, CHIC2, CR2, CREB3L1, DAXX, DCAF6, GMNN, GOLPH3, GTF2E2, H4C4, L1CAM, NHLRC2, OGDH, P4HA2, PLEKHH3, PSMG1,
SPDL1, XBP1
